Organism: Homo sapiens
Source: Enrichr library LINCS L1000 Chem Pert
Set type: genes differentially expressed after treatment with a drug or compound
Resource: https://clue.io/

Up-regulated or higher (90):
- ACTG1 (actin gamma 1)
- ADH5 (alcohol dehydrogenase 5 (class III), chi polypeptide)
- ADRA2A (adrenoceptor alpha 2A)
- AGAP2 (ArfGAP with GTPase domain, ankyrin repeat and PH domain 2)
- AGL (amylo-alpha-1,6-glucosidase and 4-alpha-glucanotransferase)
- AKAP8 (A-kinase anchoring protein 8)
- ALDH7A1 (aldehyde dehydrogenase 7 family member A1)
- ANP32A (acidic nuclear phosphoprotein 32 family member A)
- AP1M2 (adaptor related protein complex 1 subunit mu 2)
- APMAP (adipocyte plasma membrane associated protein)
- APOE (apolipoprotein E)
- ARF6 (ARF GTPase 6)
- ARHGAP12 (Rho GTPase activating protein 12)
- ASRGL1 (asparaginase and isoaspartyl peptidase 1)
- ATP2B1 (ATPase plasma membrane Ca2+ transporting 1)
- ATP6V0E1 (ATPase H+ transporting V0 subunit e1)
- BAHCC1 (BAH domain and coiled-coil containing 1)
- BIRC5 (baculoviral IAP repeat containing 5)
- BLVRA (biliverdin reductase A)
- BNC2 (basonuclin zinc finger protein 2)
- BOP1 (BOP1 ribosomal biogenesis factor)
- C2CD5 (C2 calcium dependent domain containing 5)
- C5 (complement C5)
- CALU (calumenin)
- CCDC22 (CCC complex scaffolding subunit CCDC22)
- CCL25 (C-C motif chemokine ligand 25)
- CCND2 (cyclin D2)
- CD33 (CD33 molecule)
- CDC14B (cell division cycle 14B)
- CDH3 (cadherin 3)
- CDHR1 (cadherin related family member 1)
- CDV3 (CDV3 homolog)
- CEP135 (centrosomal protein 135)
- CLPTM1 (CLPTM1 regulator of GABA type A receptor forward trafficking)
- CMAS (cytidine monophosphate N-acetylneuraminic acid synthetase)
- CNOT6 (CCR4-NOT transcription complex subunit 6)
- COPS7A (COP9 signalosome subunit 7A)
- DDX28 (DEAD-box helicase 28)
- DMAC2 (distal membrane arm assembly component 2)
- DNTTIP2 (deoxynucleotidyltransferase terminal interacting protein 2)
- DYRK1B (dual specificity tyrosine phosphorylation regulated kinase 1B)
- EDA (ectodysplasin A)
- EI24 (EI24 autophagy associated transmembrane protein)
- EIF4B (eukaryotic translation initiation factor 4B)
- ELAVL1 (ELAV like RNA binding protein 1)
- ENPP1 (ectonucleotide pyrophosphatase/phosphodiesterase 1)
- EPHA3 (EPH receptor A3)
- EPOR (erythropoietin receptor)
- ERLIN1 (ER lipid raft associated 1)
- FBXL12 (F-box and leucine rich repeat protein 12)
- FBXO9 (F-box protein 9)
- GAS2 (growth arrest specific 2)
- GTPBP1 (GTP binding protein 1)
- GUF1 (GTP binding elongation factor GUF1)
- HAVCR1 (hepatitis A virus cellular receptor 1)
- HDC (histidine decarboxylase)
- HEY1 (hes related family bHLH transcription factor with YRPW motif 1)
- HLA-DRA (major histocompatibility complex, class II, DR alpha)
- HSD17B11 (hydroxysteroid 17-beta dehydrogenase 11)
- IDUA (alpha-L-iduronidase)
- IFI44L (interferon induced protein 44 like)
- IFNA2 (interferon alpha 2)
- IFNGR1 (interferon gamma receptor 1)
- IL22RA1 (interleukin 22 receptor subunit alpha 1)
- IMPG1 (interphotoreceptor matrix proteoglycan 1)
- INPP5K (inositol polyphosphate-5-phosphatase K)
- JUN (Jun proto-oncogene, AP-1 transcription factor subunit)
- MAIP1 (matrix AAA peptidase interacting protein 1)
- MNAT1 (MNAT1 component of CDK activating kinase)
- NMT1 (N-myristoyltransferase 1)
- NOX4 (NADPH oxidase 4)
- NPAS2 (neuronal PAS domain protein 2)
- ODR4 (odr-4 GPCR localization factor homolog)
- P4HA2 (prolyl 4-hydroxylase subunit alpha 2)
- PTK2B (protein tyrosine kinase 2 beta)
- RAD50 (RAD50 double strand break repair protein)
- RHO (rhodopsin)
- SMC1A (structural maintenance of chromosomes 1A)
- SNCA (synuclein alpha)
- SQOR (sulfide quinone oxidoreductase)
- STX1A (syntaxin 1A)
- SYK (spleen associated tyrosine kinase)
- SYNGR3 (synaptogyrin 3)
- TAF6 (TATA-box binding protein associated factor 6)
- TERF2IP (TERF2 interacting protein)
- TMED10 (transmembrane p24 trafficking protein 10)
- TMEM230 (transmembrane protein 230)
- TRIM13 (tripartite motif containing 13)
- TSEN2 (tRNA splicing endonuclease subunit 2)
- UTP14A (UTP14A small subunit processome component)

Down-regulated or lower (67):
- ABL1 (ABL proto-oncogene 1, non-receptor tyrosine kinase)
- ACAA1 (acetyl-CoA acyltransferase 1)
- ACKR2 (atypical chemokine receptor 2)
- ACSL5 (acyl-CoA synthetase long chain family member 5)
- AGGF1 (angiogenic factor with G-patch and FHA domains 1)
- AGRN (agrin)
- AJAP1 (adherens junctions associated protein 1)
- AKT3 (AKT serine/threonine kinase 3)
- ALDH9A1 (aldehyde dehydrogenase 9 family member A1)
- ALDOA (aldolase, fructose-bisphosphate A)
- ALG12 (ALG12 alpha-1,6-mannosyltransferase)
- ASAP2 (ArfGAP with SH3 domain, ankyrin repeat and PH domain 2)
- ASGR2 (asialoglycoprotein receptor 2)
- ATXN7L1 (ataxin 7 like 1)
- BAD (BCL2 associated agonist of cell death)
- BAZ2A (bromodomain adjacent to zinc finger domain 2A)
- BPIFA1 (BPI fold containing family A member 1)
- CACNA1I (calcium voltage-gated channel subunit alpha1 I)
- CACNB1 (calcium voltage-gated channel auxiliary subunit beta 1)
- CACYBP (calcyclin binding protein)
- CASQ2 (calsequestrin 2)
- CDK10 (cyclin dependent kinase 10)
- CHIC2 (cysteine rich hydrophobic domain 2)
- CHST3 (carbohydrate sulfotransferase 3)
- CLEC1B (C-type lectin domain family 1 member B)
- COPB2 (coat protein complex I subunit beta 2)
- DIAPH2-AS1 (DIAPH2 antisense RNA 1)
- DYRK1B (dual specificity tyrosine phosphorylation regulated kinase 1B)
- ECEL1 (endothelin converting enzyme like 1)
- FKBP4 (FKBP prolyl isomerase 4)
- HLA-DMA (major histocompatibility complex, class II, DM alpha)
- IL16 (interleukin 16)
- INF2 (inverted formin 2)
- JMJD7 (jumonji domain containing 7)
- KDM4B (lysine demethylase 4B)
- KRT31 (keratin 31)
- L1TD1 (LINE1 type transposase domain containing 1)
- LHCGR (luteinizing hormone/choriogonadotropin receptor)
- LINC01565 (long independently transcribed non-coding RNA 1565)
- MELK (maternal embryonic leucine zipper kinase)
- MTERF3 (mitochondrial transcription termination factor 3)
- NRG1 (neuregulin 1)
- POLR1HASP (POLR1H antisense, pseudogene)
- PRPF18 (pre-mRNA processing factor 18)
- PRR16 (proline rich 16)
- QPCT (glutaminyl-peptide cyclotransferase)
- RFX5 (regulatory factor X5)
- RRN3 (RNA polymerase I transcription factor RRN3)
- SESN1 (sestrin 1)
- TMEM267 (transmembrane protein 267)
- TSR3 (TSR3 ribosome maturation factor)
- WSB1 (WD repeat and SOCS box containing 1)
- ZNF821 (zinc finger protein 821)
- ZNF83 (zinc finger protein 83)
- ZNF839 (zinc finger protein 839)
- ZNF84 (zinc finger protein 84)
- ZNF862 (zinc finger protein 862)
- ZNF93 (zinc finger protein 93)
- ZNHIT1 (zinc finger HIT-type containing 1)
- ZNRF4 (zinc and ring finger 4)
- ZP2 (zona pellucida glycoprotein 2)
- ZPBP (zona pellucida binding protein)
- ZRSR2 (zinc finger CCCH-type, RNA binding motif and serine/arginine rich 2)
- ZSCAN12 (zinc finger and SCAN domain containing 12)
- ZSCAN16 (zinc finger and SCAN domain containing 16)
- ZYX (zyxin)
- ZZEF1 (zinc finger ZZ-type and EF-hand domain containing 1)

Set: CPC006 EFO27 6H-curcubitacin i-10.0
